# Foxq1 (DataSet_11_045)

Organism: Mus musculus
Source: KnockTF
Method: differential expression after knockdown or knockout of a transcription factor or cofactor; direction is not given

Most changed genes, in the source's order (500):
Gc, Acta1, Ephx1, Ccnb2, Mki67, Ube2c, Ccna2, Birc5, Shcbp1, Nuf2, Depdc1a, Aox1, Hpx, Cxcl10, Rrm2, Cenpe, Plk1, Vil1, Serpina1b, Ppbp, Cenpa, Cdh17, Ect2, Prc1, Aurkb,
Lgals2, Ttk, Cdk4, Egr1, Cep55, Ncapg2, Racgap1, Cfl2, Pbk, Crp, Cdk1, Kif20a, Rad51, Tk1, Aurka, Aldh1a7, Ell2, Padi2, Plscr2, Sprr1a, Aspm, Eeig1, Bub1b, Nek2, Anln,
Hmgb2, Melk, Hmmr, Acadvl, Cdc6, Mcm5, Ncapg, Bub1, Kif22, Ttr, Egr2, Hpgds, Rbp1, Cenpk, Cenpq, Apoc2, Apip, Kifc1, Pola1, Ccne2, Tpx2, Slc16a1, Kif11, Mad2l1, Sec16b,
Lrrc58, Ccnd3, Ncapd2, Cdc20, Zwilch, Cox7a1, Bnc1, Smc2, Foxq1, Gsta4, Litaf, Cbs, Magt1, Ctsw, Ndc80, Cdh16, Ugt2b34, Dusp14, Tm7sf2, Prim1, Lmnb1, Cenpf, Pole, Smc4, Nusap1,
Mthfd1, Mmd, Ccnf, Spp2, Mcm4, Cadm4, Aldh1a1, Hells, Pigs, Grb14, Ampd3, Plk4, E2f8, Ncaph, Dram1, Csf1, Spdl1, Ctla2b, Rdh10, Rrm1, Rrp12, Dhfr, Rad51ap1, Dnajc30, Kif4,
Ptprn, Ccl2, F2r, Lbr, Cdca5, Cdh1, Top2a, Hhex, Ddc, Tmod3, Lamc1, Cdh6, Exo1, Cxcl5, Dlgap5, Arap2, Ckap2, Asf1b, Areg, Taldo1, Krt20, Fhod3, Eid1, Plod2, Itgb6,
Lig1, Otud4, Oxsr1, Rbp4, Uhrf1, Gch1, Wnk4, Trip13, Tor1b, Igf2r, Reep6, Rap1b, Gmnn, Stil, Mis18bp1, Idh1, Mcm3, Ubxn2a, Arrdc4, Slc30a4, Cda, Ifrd2, Gpc1, Gins1, Gltp,
Spon2, Iqgap3, Mcm6, Osbpl5, Ca2, Klf4, 2700099C18Rik, Tead2, Cyb561, Nrbf2, Tacc3, Peg3, Map3k5, Lgals4, Zfp53, Mcm2, Imp3, Lrp1, Hdac6, Rfc4, Ift70b, Nfkbia, Ercc6l, Myrf, Cdkl2,
Gsta2, Ccl20, Sema4g, Pfn2, Myo1c, Nfatc1, Edn1, Apob, Pkhd1, Arhgdia, Nipsnap1, Tlr1, Tcf19, Myo10, Gadd45b, Cct2, Kif18a, Habp2, Idi1, Pilra, Suclg2, Itih2, Soat2, Abhd5, Ets1,
Akirin1, Prmt6, Spag5, Emp1, Mapre1, Itpr3, Ndufaf7, Triap1, Crlf1, Dusp22, Rbl1, Ube2v2, C4bp, S100a4, Spc25, Nppb, Arhgap24, Dnmt1, Ptgr3, Pbxip1, Gosr2, Ano1, Akr1b8, Cenpn, Mastl,
Rras2, Ei24, Vat1, Adcy9, Fyttd1, Aida, Vdac3, Slc35a1, Mis18a, Tmem119, Scel, Tipin, Akip1, Mcm7, Serpina1c, Bmp4, Haus4, Gldc, Sh3bp5, Rwdd4a, Rhoq, Gadd45g, Foxa3, Ercc3, Cadm1,
Mtfr2, Ptbp2, Spry1, Cdc25c, Pdcd10, Ppp4r1, Polr3g, Fabp5, Zfp810, Igsf9, Eya2, Gclc, Tagln, Katna1, Ankfy1, Dnajc9, Rpia, Wbp1l, Agfg1, Ube2t, Atf3, Pmp22, Dcxr, Ankrd13a, Slc25a45,
Dlg5, Lrr1, Nt5c, Cdc45, Elf3, Slk, Kif23, Slc31a2, Hook2, Ercc1, Arrb2, Mgst2, Cldn2, Gdi1, Cdv3, Cd1d1, Cdc25b, Celsr1, Socs5, Ube2j2, Pold2, Fst, Bdh1, Slc25a20, Foxn2,
Hmox1, Incenp, Mob1a, Fam117a, Sfxn3, Pllp, Kpna2, Zbtb18, Coa6, Hck, Slc25a13, Blm, Klhl42, Cenpv, Mybl2, Zfp948, Usp1, Spint2, Elovl1, Nab1, Cyp51, Tmem97, Prkx, Serpinf1, Pxk,
Rpa2, AI506816, Snx15, Dtl, Pttg1, Slc4a7, Grpel2, Map4k3, Nup85, Tmem128, Slc22a23, Pdgfb, Trp53inp2, Sdcbp2, Cad, Endod1, Dek, Tmem205, Acy3, Scamp1, Cldn4, Ptger4, Vgll4, Hnf4a, Haus6,
Cdca7, Entpd7, Wdhd1, Ctla2a, Fbxo28, Ctnnd1, Sfxn4, Ermp1, Gtse1, Slc40a1, Fbxo25, Ctse, Prkra, Mospd2, Hes6, Hunk, Lysmd3, Trmt10a, Acaa2, Hs6st1, Ptgs1, Sik1, Cirbp, Kif2c, Enpp4,
Sprr1b, Slc31a1, Parl, Pold1, Steap4, Dusp8, Rnpepl1, Bmp2, Glrb, Cpox, Gamt, Rela, Anpep, Nfkb1, Pkia, Fignl1, Nup37, Hint2, Tmem106a, Lnx2, Top1mt, Snrpb2, Amotl2, Tspyl4, Tctn2,
Enpp1, Epcam, Abcg2, Man2a1, Nab2, Taf13, Rnf149, Akr1c13, Prepl, Ocln, G6pdx, Zfp120, Ngf, Dusp1, Spa17, Pcolce2, Ccm2, Cp, Slc25a36, Fxyd5, Abhd17c, Fam3c, Rbm43, Tgm2, Wsb1,
Cth, Plat, Nlgn2, Kif3a, Nudt8, Cnp, Serpinb9b, Metrnl, Naga, Ripk4, Irgm2, Tnfaip6, Rap2c, Naf1, Trim59, Hat1, Zbtb20, Rad18, Gnpda1, Igtp, Pea15a, Bach1, Gpr137b, Katnbl1, Nbeal2,
Cul7, Nrp2, Sephs2, E2f6, Dusp6, Jup, Skap2, Elovl5, Wnt7a, Wfs1, Golt1a, Phtf1, Fen1, Arl4c, Phc2, Ccl9, Slc7a7, Nedd9, Tinag, Tmem176a, Pbx1, Cks2, Zkscan1, Proc, Glb1
